Almonertinib (hydrochloride)_HOP62
Homo sapiens, Harmonizome dataset Tahoe Therapeutics Tahoe 100M Perturbation Atlas

Almonertinib (hydrochloride) perturbation in HOP62 cell line (Tahoe Therapeutics)

Set type: drug perturbation
Association: gene-drug perturbation associations by differential expression of gene following drug perturbation
Measurement: gene expression by RNA-seq

Increased expression (100):
VIM TMSB10 HSP90B1 TPT1 PTMA CALM1 RPS8 RPL35A RPS6 SIPA1L3 ACTG1 RPL9 INTS6 RPL37A ANKRD12 P4HB KCNMA1 IGF2 MT2A RPL23 HSPA5 RPLP1 LMNA TM4SF1 NUCKS1
NDRG1 HSP90AA1 SPARC RPLP2 SMC4 RPS12 ADM COL6A1 LAMB3 MCL1 RPS3 CENPF WSB1 RRM2 CXCL8 KTN1 RPL12 RPLP0 NAP1L1 CLIC4 RCOR1 RPL31 HNRNPA2B1 SFPQ RPS19
CSNK1A1 RABGEF1 RPS16 CALR RPS24 RBM39 DIAPH2 RPS27A RPS13 CALD1 SETD5 MBNL1 EEF1D RPS14 CALM2 UQCRB RPS17 ASH1L ERC1 HNRNPH1 ZSWIM6 MARCKS TPI1 RPL36A CLIP2
GOLGB1 MMP14 PDIA6 RPL11 RPS29 PFKFB4 SERPINE1 CD55 CMIP ACTN1 GBE1 PLAUR RAB2A PICALM RPS10 RPL26 EGFR SQSTM1 PTK2 ZNF207 IER3 KHDRBS3 FOSB TPM4 INHBA

Decreased expression (100):
GAPDH, FN1, DCBLD2, ERRFI1, AHNAK, GLIS3, TENM2, CDCP1, LOC112694756, HMGA2, LOX, TIMP1, COL5A1, ITGA2, ITGA3, PDE10A, ITGB1, IL1RAPL1, PLOD2, SMAD3, HDLBP, HIF1A, SCD, HSP90AB1, SLC5A3,
COL6A3, RAI14, SBF2, UACA, THBS2, AGAP1, DNMBP, TNNC1, ETV6, ANTXR1, EXT1, IGFBP3, PDE4DIP, PHF3, ALDH1A3, CCND1, ENOSF1, PLEC, ANTXR2, BHLHE40, ARF1, SLC6A6, TGFBR2, YES1, ZBTB20,
EMP1, TANC2, KLF7, BTBD9, MT1X, ACTN4, F2RL1, APCDD1L, TWSG1, P4HA2, HSPA8, RASSF8, ABI2, SPRY4, LONP2, RNF168, CUL4B, NF1, ALDH18A1, DCBLD1, TXLNG, FAM20C, BHLHE41, TRAM2, SAMD3,
NT5E, SPTBN1, NFKBIZ, CHSY1, COL4A2, AFAP1, PRKRIP1, ZNF175, APP, RIN2, XRN1, NGLY1, GRB10, COL12A1, WNT5A, SHB, SLC30A1, ADGRE2, FNDC3B, ZNF185, PCYOX1, FAM117B, NAV1, CLTC, POM121
